# Busulfan_SNU-423

Organism: Homo sapiens
Source: Harmonizome dataset Tahoe Therapeutics Tahoe 100M Perturbation Atlas
Set type: drug perturbation
Association: gene-drug perturbation associations by differential expression of gene following drug perturbation
Measurement: gene expression by RNA-seq

Busulfan perturbation in SNU-423 cell line (Tahoe Therapeutics)

Increased expression (100):
TRIO, GLIS3, DST, HDAC9, IQCJ-SCHIP1, INTS6, CDH13, SOD2, HMGA2, KCNMA1, PTPRK, BICC1, HIVEP2, ZSWIM6, PDE10A, MAGI2, NEDD4L, USP9X, MACF1, FNIP1, SPAG9, SLC35F3, CADM1, TMEM132D, ABTB2,
AKT3, NPM1, AHNAK, TLE4, COL6A3, KYNU, EFNA5, RAI14, ATXN1, HSPA5, ZBTB38, BIRC3, NFAT5, SMYD3, INHBA, ZFAND3, VCAN, SPDYA, HERC4, EPB41L2, LAMC1, PPP6R3, NAP1L1, PHF3, PTK2,
CDK13, EEF1A1, AFF3, KDM3A, OSBPL8, AGAP1, SIPA1L1, GLS2, IMMP2L, UBAP2, SMURF2, UBE2E2, FRMPD4, ZCCHC7, FAM20C, GBE1, EHBP1, QKI, CCBE1, NHS, AFDN, ANKS1B, CDKAL1, SUPT3H, SDK1,
STAG2, PRKCA, LPP, TIAM2, TRIP12, NF1, IARS1, UBASH3B, SOX5, ASPH, KDM4C, DENND1A, AEBP2, ACSL4, GOLGB1, PSD3, PICALM, WDR27, SPTBN1, RASAL2, PAPPA, SDCBP, KAT6B, MED13, BTAF1

Decreased expression (100):
- GAPDH (glyceraldehyde-3-phosphate dehydrogenase)
- VIM (vimentin)
- FTL (ferritin light chain)
- HLA-B (major histocompatibility complex, class I, B)
- TMSB10 (thymosin beta 10)
- SPARC (secreted protein acidic and cysteine rich)
- MT2A (metallothionein 2A)
- RPS6 (ribosomal protein S6)
- B2M (beta-2-microglobulin)
- NAMPT (nicotinamide phosphoribosyltransferase)
- MARCKS (myristoylated alanine rich protein kinase C substrate)
- NDRG1 (N-myc downstream regulated 1)
- CD44 (CD44 molecule (IN blood group))
- RPS12 (ribosomal protein S12)
- RPS19 (ribosomal protein S19)
- FTH1 (ferritin heavy chain 1)
- RPLP2 (ribosomal protein lateral stalk subunit P2)
- EGR1 (early growth response 1)
- RPLP1 (ribosomal protein lateral stalk subunit P1)
- EIF1 (eukaryotic translation initiation factor 1)
- RPL35A (ribosomal protein L35a)
- HLA-A (major histocompatibility complex, class I, A)
- LDHA (lactate dehydrogenase A)
- IFITM3 (interferon induced transmembrane protein 3)
- RPS8 (ribosomal protein S8)
- PTMA (prothymosin alpha)
- RPS23 (ribosomal protein S23)
- RPL23 (ribosomal protein L23)
- RPL19 (ribosomal protein L19)
- IFI6 (interferon alpha inducible protein 6)
- SERPINE1 (serpin family E member 1)
- RPS13 (ribosomal protein S13)
- RPL36 (ribosomal protein L36)
- ITGB1 (integrin subunit beta 1)
- IFIT3 (interferon induced protein with tetratricopeptide repeats 3)
- RPL37A (ribosomal protein L37a)
- RPL36A (ribosomal protein L36a)
- UGCG (UDP-glucose ceramide glucosyltransferase)
- ENO1 (enolase 1)
- RPS3 (ribosomal protein S3)
- MSN (moesin)
- RPL12 (ribosomal protein L12)
- RTN4 (reticulon 4)
- C3 (complement C3)
- S100A9 (S100 calcium binding protein A9)
- RPL11 (ribosomal protein L11)
- RPL7A (ribosomal protein L7a)
- ELL2 (elongation factor for RNA polymerase II 2)
- RPL9 (ribosomal protein L9)
- PGK1 (phosphoglycerate kinase 1)
- TXNIP (thioredoxin interacting protein)
- PKM (pyruvate kinase M1/2)
- RPS4X (ribosomal protein S4 X-linked)
- RPL35 (ribosomal protein L35)
- TPM4 (tropomyosin 4)
- VEGFA (vascular endothelial growth factor A)
- RPS10 (ribosomal protein S10)
- ADM (adrenomedullin)
- PABPC1 (poly(A) binding protein cytoplasmic 1)
- RPL32 (ribosomal protein L32)
- LOC112694756 (uncharaterized LOC112694756)
- BASP1 (brain abundant membrane attached signal protein 1)
- IFITM1 (interferon induced transmembrane protein 1)
- RPS14 (ribosomal protein S14)
- RPS21 (ribosomal protein S21)
- NUCKS1 (nuclear casein kinase and cyclin dependent kinase substrate 1)
- ANXA2 (annexin A2)
- RPS27 (ribosomal protein S27)
- RPL31 (ribosomal protein L31)
- ZFP36L1 (ZFP36 like 1 zinc finger CCCH-type)
- KLF6 (KLF transcription factor 6)
- RPS29 (ribosomal protein S29)
- RACK1 (receptor for activated C kinase 1)
- RPL5 (ribosomal protein L5)
- RPL26 (ribosomal protein L26)
- ACTG1 (actin gamma 1)
- STAT1 (signal transducer and activator of transcription 1)
- CCNL1 (cyclin L1)
- RPL28 (ribosomal protein L28)
- DSTN (destrin, actin depolymerizing factor)
- RPS25 (ribosomal protein S25)
- CDCP1 (CUB domain containing protein 1)
- LRRFIP1 (LRR binding FLII interacting protein 1)
- TPT1 (tumor protein, translationally-controlled 1)
- ICAM1 (intercellular adhesion molecule 1)
- ZMYND8 (zinc finger MYND-type containing 8)
- ENO2 (enolase 2)
- RBCK1 (RANBP2-type and C3HC4-type zinc finger containing 1)
- RPL37 (ribosomal protein L37)
- PLIN2 (perilipin 2)
- RPL8 (ribosomal protein L8)
- P4HB (prolyl 4-hydroxylase subunit beta)
- IGFBP3 (insulin like growth factor binding protein 3)
- KTN1 (kinectin 1)
- PFN1 (profilin 1)
- RPL10A (ribosomal protein L10a)
- POLR2A (RNA polymerase II subunit A)
- HIF1A (hypoxia inducible factor 1 subunit alpha)
- TIMP2 (TIMP metallopeptidase inhibitor 2)
- VDAC1 (voltage dependent anion channel 1)
